Organism: Homo sapiens
Source: Harmonizome dataset Carcinogenome Chemical Perturbation Carcinogenicity Signatures
Set type: small molecule perturbation
Association: gene-small molecule perturbation associations by differential expression of gene following small molecule perturbation
Measurement: gene expression by L1000 assay

Increased expression (5):
CHMP6 ACAA1 PPARG GET1 CREG1

Decreased expression (9):
- HAT1 (histone acetyltransferase 1)
- PPP2R5E (protein phosphatase 2 regulatory subunit B'epsilon)
- CIAPIN1 (cytokine induced apoptosis inhibitor 1)
- SGK1 (serum/glucocorticoid regulated kinase 1)
- PRPF4 (pre-mRNA splicing tri-snRNP complex factor PRPF4)
- SLC35B1 (solute carrier family 35 member B1)
- SLC7A5 (solute carrier family 7 member 5)
- TXNRD1 (thioredoxin reductase 1)
- KRT14 (keratin 14)

Gene list: CRCGN016_MCF10A.TP53.M_24H:K18
acetaldehyde 11.53 um perturbation at 24 h in MCF10A.TP53.M (Carcinogenome)
